Organism: Homo sapiens
Source: Enrichr library LINCS L1000 Chem Pert Consensus Sigs
Set type: genes differentially expressed after treatment with a drug or compound
Resource: https://maayanlab.cloud/sigcom-lincs/#/Download

Up-regulated or higher (245):
CYP4B1, HSD17B4, GAD1, EGFL6, YWHAH, ZNF394, LAGE3, FUCA1, RPS5, DYNLT1, ADGRA3, UBL3, KRT5, NR4A2, CHI3L2, SCGB2A1, HPGD, PTK2, NFATC3, MICB, OXA1L, DNAAF1, SLC15A2, TGFBR3, FOLR1,
UFC1, RNASET2, FAM174B, OLFML2B, PLTP, NINJ1, PRAME, HMGN3, GPRC5B, TNFAIP6, CXCL8, METRN, RPS4Y1, PROM1, SPA17, EFR3A, MRPL48, VSIG4, PIK3R1, FOXC1, RARRES1, SLC26A2, CACNA1A, TREM1, PLEKHB1,
COL5A2, SLC1A3, ADD3, CSRP2, SPARCL1, PRR15L, ADGRE1, SEPHS1, BBX, GLUL, BAD, HOXB7, TBX2, CHEK2, DEFA4, SOD2, CCL2, NCAN, EIF2S3, SLA, PPOX, GRIA2, ATP5MC2, ATP6V1D, EMX2,
MAGEA12, EFHC2, UPK1B, AUTS2, CCL18, IKZF1, WIF1, MUC4, SMARCA1, IFITM2, MAPK6, HSPA2, ALOX5AP, RBBP8, MLF1, MGST3, FTH1, SCRG1, GAPDH, TMT1A, FES, IGFBP2, AQP4, PRL, COL18A1,
OLFML3, CEACAM8, NAT1, MMP8, KCNJ2, UCP2, RAB15, GPM6B, DCP2, TP63, CDC42SE1, KCNJ15, COL4A5, RXYLT1, MAGEA6, ENPP2, IGF2BP3, CHST1, BBOF1, SLC2A5, LRRC23, PRSS21, TKTL1, EIF5, FERMT2,
STC2, ACTG2, NME5, ZNF652, MGAM, TTK, TIMM22, CYB561, DAXX, COPS7A, S100A9, SLPI, CCNG1, IL17RA, PLCE1, GCLC, NGRN, NPTXR, GPM6A, ZIC1, NLRP2, CNOT4, DRC9, MKNK1, PIP,
RELB, VCL, MAP2K6, ARL3, MAN2A1, TBC1D1, PPM1H, CKB, RAMP1, CCNB1IP1, DLG5, ABHD3, TNFSF10, F13A1, SLC22A4, RNF138, NUPR1, SCGB1A1, LITAF, CPS1, AQP9, CD14, SORL1, OLFM1, RREB1,
STC1, FXYD6, SLC6A8, PFN2, NXT2, LMO4, PTN, NCAM1, VEZF1, MAN1C1, ARMCX6, TFRC, PDLIM1, SNAP25, FGFR3, CA2, FTO, CRIP1, BCL3, HCK, EYA2, KIF20A, STXBP6, DKK1, VTCN1,
WSB2, BCHE, MEIS1, ENTPD1, MARCKS, IFITM3, LRRC17, WFDC2, CDC42, NME4, TENT5A, MAGEA3, ABCG2, CX3CR1, SREBF1, TMEM243, RGCC, LTF, HIC2, FPR1, NUSAP1, TCN1, FAM107A, CHN1, GNAS,
FCER1G, PNMA8A, ETNPPL, JADE2, CES1, PSRC1, CSGALNACT1, IQGAP2, CA11, ANOS1, PRPS1, IQCK, PDP1, SLC17A7, ALDH6A1, VWA8, MECOM, LRRN3, SPP1, CLDN8

Down-regulated or lower (244):
KLK6, ENPP1, ASS1, TMEM176A, DUSP5, CD38, PCP4, DEGS1, ITGAE, HLA-DQB1, SERPINE2, PIEZO2, COL14A1, AREG, SLC12A2, ALDH2, TOX3, TPD52L2, CXCL12, TNFRSF11B, SLAMF7, DPYD, AOC1, PSAP, DPP4,
GAREM1, TMEM158, CD36, ADIPOQ, DNAJC12, ACADVL, CPE, UPP1, TFF3, ERG, AEBP1, ICAM2, LCK, PLEKHM1, ACP5, P2RX5, ELOVL1, TFPI2, TEK, NR3C1, CDC25B, EPHB2, HLA-DQB2, COL4A3, ATP9A,
SLCO1B3, DNAJA3, CCDC92, ITGA4, EPS8L1, HTR2B, CD8A, LDOC1, MAP7D1, KRT7, LAMB3, HACD2, ATP2A3, CXCL14, NRP1, RAD23B, TNFSF4, ADGRF5, COMP, DKK3, PBX3, SSBP2, INHBA, GLS, KANK1,
CXCL11, EXT1, SLC20A1, COQ8A, SFRP1, CLIC5, CPVL, G0S2, TM7SF3, FABP5, ADGRL4, PPL, TXNIP, DLC1, ITGA3, NPY1R, C7, GIMAP6, IGFBP6, TRAPPC3, CKM, CYFIP2, CHAC1, EDEM1, CD55,
THBS2, SFRP4, TNFRSF17, ITGBL1, PHLDA1, MAP3K5, IFI27, CTSA, OSBPL10, P4HTM, AOX1, CDKN1A, AZGP1, NOX4, EAF2, SPINK2, C1R, CIDEA, TMEM176B, WWP1, PTK2B, SLC5A6, DOCK9, ITPR3, NNMT,
TIPARP, CAB39, PLS3, PLA1A, LIPG, PIEZO1, NVL, CXCL9, AMIGO2, MALL, ADH1B, CD52, IL2RG, SLN, FHL1, PTGIS, TM4SF1, RECQL, CELF2, CD9, SYNPO, GEM, PLN, SDC1, TGM3,
IL7R, ALOX15B, NEDD4, LEF1, DSG1, RARRES2, IFRD2, PDZK1IP1, ETFDH, IKBKE, HLA-DQA1, ROBO1, CDC42EP3, VAT1, HOPX, MZB1, TRPV2, IL32, GSPT2, GZMK, SPRR2B, TARP, SPRR1A, BMP6, OPN3,
CRCT1, CAPN2, TPP1, CR2, NOTCH2, FLG, S100A14, KRT6B, CCL19, CD58, ZNF185, MCUB, MAF, PRSS3, ALB, GDF15, SCEL, SERPINB5, ISG20, FILIP1L, NPTX2, ACAA2, DHRS2, TFF1, MMD,
SCG5, HLA-DPA1, ATP8A1, CCN1, CCNG2, PDLIM5, PLXNA2, FCER1A, DAAM1, MYO1D, PSMB9, PYGB, UCHL3, DEPP1, MCOLN1, FUT1, NMU, DYNLT3, ALCAM, MAP7, TGDS, JCHAIN, PERP, CLGN, GBP2,
NSDHL, AMOTL2, POU2AF1, CEACAM5, EMP1, TGM1, CDC20, GZMA, ID4, RAP2A, SLURP1, GREM1, YBX3, GOLT1B, INSM1, PTPRN2, KRT16, MGLL, DPEP1

Gene set: Diazepam
